# NADSYN1

Organism: Homo sapiens
Source: Harmonizome dataset LINCS L1000 CMAP CRISPR Knockout Consensus Signatures
Set type: gene perturbation
Association: gene-gene associations by differential expression of gene A following perturbation of gene B
Measurement: gene expression by L1000 assay

NAD synthetase 1. Nicotinamide adenine dinucleotide (NAD) is a coenzyme in metabolic redox reactions, a precursor for several cell signaling molecules, and a substrate for protein posttranslational modifications. NAD synthetase (EC 6.3.5.1) catalyzes the final step in the biosynthesis of NAD from nicotinic acid adenine dinucleotide (NaAD).[supplied by OMIM, Apr 2004] (NCBI Entrez Gene Database, 55191)

Increased expression (250):
GPX3 FASN LGALS3BP C3 S100A9 SOX11 S100A8 RPS4Y1 HSPA1A ALOX5AP SCNN1A AKR1B10 EPHB2 PFKL RARRES1 TLK2 PTGS2 ETFB RGS1 ABCC4 SLC18A1 IER3 ODC1 MAL ADAMTS1
EIF1AY PUF60 CDH6 SAMSN1 MARCKSL1 RTL8C KLK10 G6PD CFB EIF4A3 FGG CHEK2 NVL S100A7 FGB PSME1 PCNA NNMT DDIT4 CEL GREM1 C1R CD200 NID2 LIMA1
BCHE KLK6 KLF9 TENM1 KLK7 APMAP LCN2 IKBKE NXN KDM5D IGSF3 GSE1 FUT8 DDX11 PKM CLIC3 FLOT2 DDX3Y XPNPEP1 CXCL2 BASP1 ADD3 AEBP1 IL1B PDIA3
DCHS1 PCBP4 SLC12A8 CD86 HLA-DRA MMP1 PRDX6 MLLT11 COL6A1 ME1 GATM SERPINB9 SYNGR2 PDGFA CXCL13 RIN2 CRISPLD2 CD14 AGT GGA1 LAMB1 YBX3 KLK8 EHD2 DCXR
CRLF1 KIF20A JUNB ECHS1 ST3GAL5 U2AF1 TSC22D1 CFI RHOBTB3 PLXNB2 PCCB DERA PLEK RNH1 AOPEP NMU CREG1 NDST1 ERAP2 SNCA ITGB3 GGCT ZMIZ1 AKAP8L S100A12
CHD7 FCER1G HMGB3 TNIK LXN MYO5C KLK5 LGALS3 DUSP2 ABCA8 EPB41L3 PCYOX1L PIH1D1 LIF THBS2 ADAMDEC1 CLU TGM2 JMJD6 KLK11 TPSAB1 SPTSSA CCNB2 VNN2 RELN
BTG3 ZNF430 MMRN1 GPI KLK12 DCN C5AR1 RAB20 DEFB1 SLAMF7 NCOA4 SCD5 CRIP2 PRDX1 CXCL8 SPON1 HLA-DRB1 PAX6 UGT2B28 FGA TGFBI HAMP IGFBP3 GUCY1A1 PMP22
POLR2I SUN1 NXT1 ACKR3 IRAG2 FOXF1 UBXN7 IGFBP6 SCRIB ZNF264 C1S TRIM16 MAGEF1 FAIM PTPN2 MVP ZSCAN31 TMEM260 ADAM19 MSL1 FLOT1 SORBS1 ANGPTL2 LAMA4 DHCR24
PTGDS GPR183 DEGS1 PCGF2 HSPB1 GFPT2 RUVBL1 TBCB PDE1A PLK1 PRKCI ELP5 LAPTM4B CTSB SELENBP1 CD79A SCARB2 GPR137B PDZD2 TDO2 IL21R CTNND2 SUCLG2 NT5DC2 GBP1
TRPC1 SEMA3B NAMPT MNDA SOX9 LHFPL2 H2BC12 NARF ECE1 USP3 PTPRA CHI3L1 BSG SULF1 ISYNA1 NIPSNAP1 MTA1 ARG1 ID1 CTSC SQLE FARSA CRNN SEL1L3 SNRPB2

Decreased expression (250):
CADM1, GAPDH, CCN2, MYBPC1, PEG3, TBX3, BEX1, KDM3A, RBMS1, WASHC4, NFE2L2, DHRS2, SERPINA5, MSX1, LAMP5, DYNC1I1, FGF13, GABRP, LGR5, TRIM29, SYT1, HERC5, GSTM3, XIC, NPY1R,
ST6GALNAC2, SCGB2A1, AMIGO2, SCUBE2, NTRK2, COG7, DYNLL1, FRZB, TPBG, EFHD1, DKK1, ALCAM, ISG15, AKR1C3, S100P, TAGLN, VAV3, FXYD3, ARHGAP32, DDAH1, EMP1, BAMBI, IFIT1, PAK1, IQGAP2,
OSBPL8, RRAGD, TLE4, SERINC5, DPYSL2, CA2, SCGB2A2, ATP5MG, CHST1, RUFY2, CD2AP, MAP4K3, DDX10, STC2, HNMT, TGFBR3, RAD51AP1, SUB1, SLC35A3, CCNA2, FGFR3, TSPYL5, DLX5, NIBAN1, VIM,
PIP5K1B, GREB1, SYNJ1, CHEK1, MMP7, NDNF, SELENOP, DUSP6, KIF5C, FOSL1, RGS4, SNAI2, KRT23, CPM, SPR, MFHAS1, MTCL1, ARMCX2, SLC47A1, CD302, SCGB1D2, REXO2, ACTA1, SHCBP1, OAS2,
PHLDA1, BAD, ID2, FKBP11, CD59, SLC6A14, NUPR1, SEZ6L2, ITGA6, SPA17, THY1, RDX, STC1, KLF5, IPO13, EMX2, MX1, KRT14, RGS5, SLC38A1, YWHAB, ZW10, CREBZF, CHN2, PPM1B,
WASL, RAMP1, SPTBN1, VCL, PKP1, ARMCX1, GALNT1, ISG20, WIF1, SNAP25, VAMP1, GAD1, MYBL1, CADPS2, DENND2D, SORBS2, COL2A1, PCK2, SMAD3, RAB11FIP2, PFDN4, TIMM22, SSBP2, LITAF, SERPINA1,
SPAG16, CLGN, PKN2, PNMA8A, DKK3, PLLP, ESYT1, IL6R, TRIM2, XYLT1, INSR, CXCR4, FKBP1B, HTRA1, PNMA2, E2F3, CIAPIN1, RRS1, C3orf52, IFT25, DUSP7, CEACAM6, SUZ12, GLS, YEATS4,
TMEM126B, PTS, TRIB3, EGR4, CCK, HOXC10, CYB5R1, ITGA4, ANKRD49, FBXW7, DKFZP586I1420, TMEM223, RAB11FIP5, LAMC2, UQCR11, CFD, PPP3R1, LBH, RFX5, SNX7, PCOLCE2, NEBL, SPP1, KDSR, NKX3-1,
TFAP2C, SERPINB5, ZC3HAV1, KRT5, GUCY2C, SRPRA, RB1CC1, NTS, INA, CASP8, TNFSF13B, ZSCAN18, RAB6A, TWIST1, SLC35E3, GPC3, MICB, RTN3, LRPPRC, KLF6, EPCAM, CCP110, GALNT11, ELK3, TBC1D15,
CCDC86, QPRT, PPP1R16B, CEP15, MACROD1, VPS51, PPP1R14B, HIPK3, APLP2, BSCL2, CAV1, CLDN10, NMNAT2, NPTX2, PRKACB, PSAT1, COPS7A, SOCS6, FDX1, NENF, AP2B1, QPCT, STK26, MAGT1, CSRP3

Link: https://ncbi.nlm.nih.gov/gene/55191
